Organism: Homo sapiens
Source: Harmonizome dataset LINCS L1000 CMAP Signatures of Differentially Expressed Genes for Small Molecules
Set type: small molecule perturbation
Association: gene-small molecule associations by differential expression of gene following small molecule perturbation
Measurement: gene expression by L1000 assay

Increased expression (55):
- ATF3 (activating transcription factor 3)
- PEG10 (paternally expressed 10)
- OLFM1 (olfactomedin 1)
- KRT14 (keratin 14)
- S100A7 (S100 calcium binding protein A7)
- PCK1 (phosphoenolpyruvate carboxykinase 1)
- PTN (pleiotrophin)
- VSIG4 (V-set and immunoglobulin domain containing 4)
- 1060P11.3
- S100A9 (S100 calcium binding protein A9)
- CTSK (cathepsin K)
- CCND2 (cyclin D2)
- CHN1 (chimerin 1)
- MMP12 (matrix metallopeptidase 12)
- PXDN (peroxidasin)
- POSTN (periostin)
- IGFBP5 (insulin like growth factor binding protein 5)
- IL13RA1 (interleukin 13 receptor subunit alpha 1)
- IGFBP7 (insulin like growth factor binding protein 7)
- JUP (junction plakoglobin)
- TFAP2A (transcription factor AP-2 alpha)
- ANGPTL2 (angiopoietin like 2)
- MXRA5 (matrix remodeling associated 5)
- FST (follistatin)
- TIMP2 (TIMP metallopeptidase inhibitor 2)
- RAB25 (RAB25, member RAS oncogene family)
- FAM107A (family with sequence similarity 107 member A)
- CD163 (CD163 molecule)
- LRRC15 (leucine rich repeat containing 15)
- KLF9 (KLF transcription factor 9)
- ZNF423 (zinc finger protein 423)
- CD86 (CD86 molecule)
- EMP1 (epithelial membrane protein 1)
- CRABP2 (cellular retinoic acid binding protein 2)
- MMP9 (matrix metallopeptidase 9)
- RCBTB2 (RCC1 and BTB domain containing protein 2)
- SULF1 (sulfatase 1)
- KRT5 (keratin 5)
- TPSAB1 (tryptase alpha/beta 1)
- ZMIZ1 (zinc finger MIZ-type containing 1)
- SYNE3 (spectrin repeat containing nuclear envelope family member 3)
- GREM1 (gremlin 1, DAN family BMP antagonist)
- S100A2 (S100 calcium binding protein A2)
- PIK3CA (phosphatidylinositol-4,5-bisphosphate 3-kinase catalytic subunit alpha)
- XIST (X inactive specific transcript)
- CHI3L1 (chitinase 3 like 1)
- COL5A2 (collagen type V alpha 2 chain)
- CD9 (CD9 molecule)
- NTRK2 (neurotrophic receptor tyrosine kinase 2)
- CXADR (CXADR cell adhesion molecule)
- COL6A3 (collagen type VI alpha 3 chain)
- IGHM (immunoglobulin heavy constant mu)
- SNAI2 (snail family transcriptional repressor 2)
- SERPINA1 (serpin family A member 1)
- GLUL (glutamate-ammonia ligase)

Decreased expression (22):
AKR1B10, BEX3, CDH2, EEF1D, FABP7, LAMP1, LGALS3BP, MET, MMP7, MSX1, PSAP, RPL27A, RPL36, RPL38, RPS4Y1, SLC52A2, SRSF5, STUB1, TCN1, TSPAN8, U2AF1, VPS28

Set: BRD-A13195221_11-(4-Diethylamino-phenyl)-3-phenyl-2,3,4,5,10,11-hexahydro-dibenzo[b,e][1,4]dia_SW948_6.0_h_10.0_um
